Organism: Mus musculus
Source: Enrichr library Drug Perturbations from GEO
Set type: genes differentially expressed after treatment with a drug or compound
Resource: http://www.ncbi.nlm.nih.gov/geo/

Up-regulated or higher (293):
Hspa8, Dnase1l1, Rgs1, Asns, Eaf1, Abcc4, Prpsap1, Maoa, Ran, Psmb3, Srxn1, Cyp4a14, Cyp7a1, Krt8, Ppp1r3g, Elovl7, Insl6, Nrg1, Rad18, Chrdl2, Rhbdd2, Il1rn, Cfap300, Akr1c19, Jazf1,
6820402I19Rik, Opn3, D630045J12Rik, Ugt2b34, Mlkl, Resf1, C1ql3, Coq10b, Acot4, Psmd14, Psmb6, 4921509J17Rik, Eci1, Acaa1a, Ftsj3, Tmem71, Ugdh, Chd1l, P2ry1, Dnase2a, Per1, Gca, Acot3, Htatip2, Ddx39a,
Serpina7, Anxa4, Acot9, Snx7, Gsr, Abhd2, Gm6787, Rad51b, Amigo2, BC048546, Ccng1, Zswim7, Tyw1, Nupr1, Rpp30, Mvp, Pabpc4, Hsdl2, Usp5, Hspb1, Igsf11, Pgd, Cd9, Mycn, Prkca,
Maff, Slc41a3, Tmf1, Pex11a, Acaa1b, Saa2, Dclre1a, Gas2l3, Gpx2, TCTE3, Gstt2, Ccdc116, Hspe1, Gstm4, Atf3, Nqo1, Gpam, Cyp2b9, Haus8, Cmtm4, Mt2, Psma1, Mia2, Gclm, Cd14,
Tigar, 4930588G05Rik, Slc5a6, Prkab2, Ccl2, Wfdc3, Procr, Slc16a12, Psat1, Angptl4, Degs1l, Krt18, Tmem238, Noct, Sprr1a, Rock2, Hid1, Vcam1, Gsta2, BC051665, Uprt, Psmd5, Ciart, Ttll12, Prr13,
Pir, Cish, Cyp39a1, Rhox5, Usp2, Blvrb, Dop1b, Clcn5, Mesp1, Mknk2, Zpr1, Cyp2b13, 2210418O10Rik, Pmm1, Acyp2, Rasgef1b, Cidec, Sdcbp2, Tsku, Cyp2b10, Slc48a1, Cyp3a13, Rgs5, Cct7, Tmc7,
Cstb, Acot1, Bhlhe41, Alas1, Cebpb, Sema5b, Acot5, Abcd2, Ccn2, Abcc2, Slc22a4, Wdpcp, Ifi27l2b, Hsf2, Fkbp5, Calr3, Hspa4l, Eeig1, Lrrc39, Tnfrsf12a, Lcn2, Riok3, Acsl4, Ston1, Hsd17b11,
Bmp2, Fmo3, Wdr93, Ctps2, Aldh3a2, Sh3d19, Akr1b7, Ccnb1ip1, Tspan9, 5031425E22Rik, Cpt1b, Aldh1a3, H1f5, Ephx1, Acox1, Tubb6, H2-T22, Bmp8a, Tox, Cyp2c38, Sacs, Afp, Tfrc, Spink5, Atp13a3,
Phkg1, Ptpn14, Lgals4, Hsph1, Dntt, Slc10a2, Ddias, Serpine1, Dynlt2a3, Myc, Nol3, Wee1, Prss56, Slc22a29, Atp13a4, Tbc1d24, Ubqln2, Slc10a4, Abca5, Slc7a2, Armcx4, Ell3, Spc25, Plk3, Trip13, Cebpd,
Ddn, Hipk3, Syt12, Foxa1, 6030422H21Rik, Ptrh1, Gtse1, Acnat2, Smpdl3b, Rnh1, Scd1, P4ha2, Slc3a2, Reg3d, Mthfd1l, Abhd6, Nat8f5, Crat, C730002L08Rik, Pgm1, Hsp90ab1, Pfkfb3, Cbr3, Hfe, Zfand2a,
Slc10a6, Psme4, Per3, Serinc2, 5031439G07Rik, Slc22a5, Atp6v1h, Pfkfb1, Cacybp, Slc16a5, Comtd1, Cyp4a31, 1810008I18Rik, Slc22a21, Brca1, Eef1g, Psmd13, Creg1, Mtmr11, Zwint, Rexo2, Bco2, Ubd, Sult2a7, Lmna,
Entpd5, Lgals6, Cdkn1a, Prelid2, Lysmd2, Psmb5, Cd55b, Mcm2, Krtap9-1, Tmem62, Cttn, Ydjc, Ddit3, Cyp4a10, Lpin2, Fbp2, Ctps1

Down-regulated or lower (306):
Osgin1, Arrdc3, Or4c110, Pla1a, Ces1b, Foxo4, Ccn4, Sdf2l1, Dpyd, Spns3, Snx29, Ccn1, F13b, Ces4a, B3galt1, Spata13, Rgs12, Slc17a2, Or11i1, Ropn1l, Amdhd1, Susd4, Adamts4, A930038B10Rik, Id2,
Slc41a2, Pipox, Adh6-ps1, Col27a1, AI182371, Agxt2, Cmpk2, Bmal1, Tmprss4, A330023F24Rik, Slc27a5, Dexi, Pate5, 8030488J09RIK, Kantr, GM7111, Hsd3b5, Myom3, Tbx3, Dhx58, 4933429H19Rik, Prnp, Rhbg, Fhip1a, Efna1,
Egfr, Ndrg1, Gna14, Hnmt, Nfil3, Mug7-ps, Irgm1, Klkb1, Calhm6, Sult5a1, Or4p23, Nr4a1, BC023105, Pim1, Mir22hg, Anks1, Neurog2, 9230104K21Rik, Pigr, Ppp1r3c, Nsdhl, Ifit3, Syt6, Tm7sf2, Pklr,
Ugt3a2, Cimap1b, Ces2g, Kng2, Gm9909, Isg15, Ifi44, Gamt, A930018M24Rik, Asb5, Slc13a2, Nckap5, Hsd3b2, Pdk4, Txk, Dnmt3b, Grm8, Chac1, Mup6, Gldc, Saa4, Tlcd2, Gbp3, Cyp26a1, Dusp1,
Ces2a, Spry4, Gm32819, Alas2, Cfhr4, Sult1c2, Crybb3, Mmut, Bok, Or6n2, Usp18, Glra2, Pde6h, Aqp4, Aox3, Inhba, Fabp12, Or2l13, Gpc1, Fscn3, Ugt2b1, Irgm2, Tnfaip8l1, C8a, Atp12a,
Rnf225, C4b, Tifa, Sned1, Serpina9, Prh1, C530036F05Rik, C2, Mx1, Gm19522, Hsbp1l1, Gpcpd1, Acadsb, Ddx42, Lhx6, Cyp51, Junb, Adgrf1, Gpat2, Wbp1, Epha2, Rnf125, Slc46a3, Igtp, Slc9b2,
Aldh6a1, Ca14, Fam222a, 2410006F04Rik, Ca3, Or11g25, C9, Mid1ip1, Mpv17l, Fhit, Depp1, Zbp1, Cyp2c37, Col5a3, Hmga2, Fabp5, Cimip3, Ifi47, LOC102635020, Or5w20, Asap2, Sucnr1, Lag3, Adgrv1, Slc37a1,
Ncmap, Lnx1, Lrtm1, Chst5, Dnajb8, Sntg2, Or14j3, Vwa3b, Scnn1a, Hgfac, Tent5c, Insig2, Mlip, Sh3pxd2a, Mycl, Fras1, Serpina12, Inhca, Capn8, Tnfaip2, Slc16a2, Cyp4f14, C1s2, Neb, Bbs4,
BC089597, Fgl1, Slc9a3, Gypc, Dio1, Stra6, Ifit3b, Nox4, Iah1, Cdh1, Elovl4, Omd, Abca8a, 4933438K21Rik, Tsc22d1, Tpo, Scara5, Slc22a30, Irf5, Mpped2, Nat8f1, Mrgpre, Ugt2a1, Enpp2, Egr1,
Abcb10, Tiam2, Wasf1, Prok1, 6030442H21Rik, Mc1r, Cyp1a2, Gask1a, Slc51b, Smpd3, Neat1, Grin3b, Hes1, LOC102631757, Sult1b1, Adck5, Defb19, Nat8, Bsnd, Gbp6, Idi1, F5, Fzd8, Prss27, Gbp8,
1700018B24Rik, Cmtm6, Moxd1, Ppp1r14a, Trhde, Pde4b, Or2y14, Stx1b, 9530039L23Rik, Serpina3j, Ifit1, Lrrc8e, Dcaf12l2, Atp5f1a, 4930535E02Rik, Nphs1, Shroom1, Akr1d1, 4833422M21Rik, Apol9a, Pyroxd2, Cyp2c65, Sebox, Ctnnbip1, Otc,
Ly6e, Serpina4-ps1, Cpb1, Rassf4, Rtp4, Wdr86, Lipc, Entpd8, C8b, Ttc39c, Ggact, Cxcl14, Cfh, Clic5, Nr0b2, Slc30a10, 4930581F22Rik, 9530076L18, Gm8883, Steap3, Bbc3, Serpinb6b, Slc22a28, Slc16a6, Gbp4,
Gvin1, Garin5a, Gls2, Setdb2, Cenpm, Arsg

Gene list: TRICHLOROETHYLENE 6575 mouse GSE24278 sample 3317
Study: GSE24278
